# BRD-K77877933_-666_HA1E_6.0_h_10.0_um

Organism: Homo sapiens
Source: Harmonizome dataset LINCS L1000 CMAP Signatures of Differentially Expressed Genes for Small Molecules
Set type: small molecule perturbation
Association: gene-small molecule associations by differential expression of gene following small molecule perturbation
Measurement: gene expression by L1000 assay

Increased expression (114):
1060P11.3, ADM, ARHGEF2, ATF3, BAG3, BTG1, BTG2, CCNL1, CD55, CDKN1A, CEBPB, CHIC2, CLDN3, CXCL1, CXCL2, CXCL3, CXCL8, DDIT3, DDIT4, DNAJB1, DNAJB9, DUSP1, DUSP2, DUSP4, DUSP5,
DUSP6, EDN1, EGR1, EGR2, EIF5, EPAS1, ETS1, ETS2, FOS, FOSB, GABRP, GADD45A, GADD45B, GATA3, GDF15, GEM, GUSBP11, H2BC8, HBEGF, HERPUD1, HES1, HMGCS1, HMOX1, HSP90AB1, HSPA1A,
HSPA5, HSPA6, HSPH1, IER2, IER3, IER5, IGHD, IGHM, IGKC, IGKV1-5, IGKV3-20, IGKV4-1, IGL, IGLJ3, IGLV2-23, IGLV3-19, IL6, INSIG1, IRS2, JAG1, JUN, JUNB, KLF10, KLF6, KRT19,
KRT81, LDLR, MAFF, MAP7, MCL1, MYC, NFIL3, NR4A1, NR4A2, ODC1, PHLDA1, PLAU, PLK2, PMAIP1, POU2AF1, PPP1R15A, PTPRK, SAT1, SERPINE1, SLC2A3, SOX4, SQSTM1, TARP, TBX3, TCF7L2,
TCIM, TIPARP, TNFAIP3, TPD52, TRD, TRIB1, TRIB3, TSC22D1, TSC22D3, VEGFA, WARS1, WSB1, XBP1, ZFP36

Decreased expression (41):
G3BP1, GAS2L1, CKAP4, CYFIP2, IFI44L, IFITM1, MFAP5, NMU, DKK1, ZBTB18, TGFBR2, ATP6V1D, IQGAP2, RRAGD, RAD51C, ASPH, PRDX2, DMD, ATP2B4, HLF, GGH, OXTR, LOXL1, PODXL, FKBP10,
FOXN3, FUCA1, HS3ST1, STAT3, COL5A1, IFIT1, ISG15, TNS1, GRB14, BST2, RFC2, BAD, ALDH3A2, F13A1, ERBB2, ECI2
